CPC012 VCAP 24H-BRD-K26818574-10.0
Homo sapiens, Enrichr library LINCS L1000 Chem Pert

Set type: genes differentially expressed after treatment with a drug or compound
Resource: https://clue.io/

Up-regulated or higher (51):
- ABL1 (ABL proto-oncogene 1, non-receptor tyrosine kinase)
- ANKRA2 (ankyrin repeat family A member 2)
- APBA1 (amyloid beta precursor protein binding family A member 1)
- APOE (apolipoprotein E)
- ARHGAP28 (Rho GTPase activating protein 28)
- ARID1A (AT-rich interaction domain 1A)
- ATN1 (atrophin 1)
- ATP2B1 (ATPase plasma membrane Ca2+ transporting 1)
- AVEN (apoptosis and caspase activation inhibitor)
- BAX (BCL2 associated X, apoptosis regulator)
- BMP1 (bone morphogenetic protein 1)
- CA12 (carbonic anhydrase 12)
- CACYBP (calcyclin binding protein)
- CASQ2 (calsequestrin 2)
- CCR1 (C-C motif chemokine receptor 1)
- CDC20 (cell division cycle 20)
- CDC25B (cell division cycle 25B)
- CDK2 (cyclin dependent kinase 2)
- CDKN2D (cyclin dependent kinase inhibitor 2D)
- CEP72 (centrosomal protein 72)
- CFAP45 (cilia and flagella associated protein 45)
- CHRDL1 (chordin like 1)
- CIZ1 (CDKN1A interacting zinc finger protein 1)
- CLPX (caseinolytic mitochondrial matrix peptidase chaperone subunit X)
- CLTA (clathrin light chain A)
- CREBBP (CREB binding lysine acetyltransferase)
- CRISP1 (cysteine rich secretory protein 1)
- CTBP2 (C-terminal binding protein 2)
- DNAH9 (dynein axonemal heavy chain 9)
- DNAJC9 (DnaJ heat shock protein family (Hsp40) member C9)
- EP400 (E1A binding protein p400)
- GHR (growth hormone receptor)
- GMNN (geminin DNA replication inhibitor)
- GNB5 (G protein subunit beta 5)
- GOLGA2 (golgin A2)
- GPER1 (G protein-coupled estrogen receptor 1)
- GREM1 (gremlin 1, DAN family BMP antagonist)
- H2BC8 (H2B clustered histone 8)
- HSPA13 (heat shock protein family A (Hsp70) member 13)
- IDH2 (isocitrate dehydrogenase (NADP(+)) 2)
- IGFBP1 (insulin like growth factor binding protein 1)
- KCND3 (potassium voltage-gated channel subfamily D member 3)
- MPC2 (mitochondrial pyruvate carrier 2)
- MSH6 (mutS homolog 6)
- NOTCH1 (notch receptor 1)
- NTRK2 (neurotrophic receptor tyrosine kinase 2)
- PIGF (phosphatidylinositol glycan anchor biosynthesis class F)
- ST8SIA3 (ST8 alpha-N-acetyl-neuraminide alpha-2,8-sialyltransferase 3)
- SYK (spleen associated tyrosine kinase)
- TCF12 (transcription factor 12)
- XBP1 (X-box binding protein 1)

Down-regulated or lower (28):
OXCT1, ODR4, CDC27, MYL9, PRKACA, P4HA2, FTH1P5, C1orf116, EIF2B3, AQP1, TIMM17B, SZRD1, INKA2, IPO7, CCL19, CLN3, H2BC4, ANK2, IFRD1, KIFBP, CCND2, NOX1, HNRNPH2, GK, HFE,
NTRK2, HSPG2, IFNGR1
